Organism: Homo sapiens
Source: Enrichr library HDSigDB Human 2021
Set type: gene signatures collected for Huntington's disease research
Resource: https://www.hdinhd.org/

Genes (1080):
A4GALT, ABCA3, ABCA7, ABCB1, ABHD8, ABLIM1, ACACB, ACADVL, ACCS, ACP6, ACRBP, ACSF2, ACTA2, ACTN4, ACYP1, ADAM15, ADAM28, ADAMTS4, ADAMTS6, ADAMTSL5, ADARB1, ADCK5, ADCY4, ADGRA2, ADGRL1,
ADHFE1, ADM2, ADRB2, AHDC1, AK1, AK3, AKAP17A, AKAP17BP, AKAP7, AKAP8L, ALDOC, ALG13, ALOX5, ALS2CL, AMDHD1, AMOT, AMT, ANG, ANGPTL6, ANKDD1A, ANKRD55, ANKRD6, ANKZF1, ANO8, AP1G2,
AP3M2, AP4B1, APBA3, APBB3, APOC2, ARAP3, ARGLU1, ARHGAP32, ARHGAP33, ARHGAP4, ARID3B, ARL3, ARL4A, ARMCX2, ARMCX4, ARMCX5-GPRASP2, ASAP3, ASB6, ASGR1, ASIC3, ASNS, ASPHD2, ASPRV1, ATG16L2, ATP23,
ATP2B4, ATP6AP1L, ATP6V0A1, ATP6V0E2, ATP6V1E2, ATXN7L2, AVPI1, AXIN2, B4GALNT4, B4GALT3, B4GALT4, BAIAP2L2, BAIAP3, BCAT2, BCL6, BCL9, BCORL1, BET1L, BEX3, BICDL1, BMERB1, BORCS6, BRAT1, BRICD5, BSDC1,
BSPRY, BTN2A1, BTN2A2, BTN2A3P, C1QTNF6, C1RL, CA11, CACNA1F, CADM1, CALM2, CALY, CAMK2N1, CAPN11, CAPN12, CAPN3, CAPN5, CAPRIN2, CARD10, CARD19, CAVIN1, CBX2, CBX7, CCDC106, CCDC136, CCDC14,
CCDC66, CCDC88B, CCM2L, CCNB1IP1, CCND1, CCND2, CCR3, CCR9, CD1D, CD244, CD5, CD6, CD70, CD96, CDA, CDC37, CDC42EP4, CDC42EP5, CDC50B, CDC7, CDCA7L, CDCP1, CDH23, CDK2, CDK5RAP3,
CDK6, CDK9, CDKN1C, CDKN2C, CDR2L, CEL, CENATAC, CENPT, CENPV, CEP68, CEP70, CEP85, CEP95, CES4A, CFAP410, CGN, CHST10, CHST12, CKB, CLDN12, CLDN15, CLDN7, CLDND2, CLEC12A, CLEC5A,
CLIP3, CLK1, CLYBL, CMTM4, CMTM8, CNFN, CNOT12, CNPY4, CNTNAP1, COL18A1, COL1A1, COL6A2, COL6A3, COL7A1, COL9A2, COLQ, COQ10A, CORO6, COX19, CPA5, CPLX1, CPNE1, CPSF4, CPT1B, CPT1C,
CR2, CRAT, CRIP1, CRIP2, CRISPLD2, CROCC, CRYGS, CSAD, CSNK1E, CSNK1G2, CST6, CTC1, CTIF, CTLA4, CTNNAL1, CTSF, CUBN, CXCR1, CXCR6, CYFIP2, CYP2R1, CYP2S1, CYP4F22, CYTH4, DAGLB,
DBN1, DCHS1, DDIT4, DDX24, DEF8, DENND2C, DENND3, DGAT1, DGCR6, DGCR6L, DGKA, DHDH, DHRS1, DHRS13, DIDO1, DIXDC1, DLK2, DLL1, DMAC1, DNAAF11, DNAH1, DNAJB2, DNAJC12, DNHD1, DNM1,
DOCK9, DOK4, DTX3, DUSP14, DYNLRB1, DYRK3, ECHDC2, ECRG4, EEF1A2, EFEMP2, EFHD1, EFNA1, EIF4G3, ELANE, ELAPOR1, ELOVL4, EMD, EML2, EML3, ENO2, ENO3, EPHA1, EPHB6, EPM2AIP1, EPN2,
ERP27, EVL, EXTL2, F12, F2RL1, FAAH, FADS3, FAHD2A, FAHD2B, FAM181B, FAM184A, FAM193B, FAM234A, FAM241B, FAM3A, FAM43A, FAN1, FANCE, FBLN5, FBXL15, FBXL16, FBXO2, FBXO44, FCER2, FCHO1,
FCSK, FDXR, FEZ1, FGD3, FGF11, FGF9, FGFRL1, FHIP2B, FHL1, FHOD1, FILIP1L, FLOT1, FLT4, FLYWCH1, FNBP4, FNDC11, FOXC1, FOXD1, FOXD2, FOXO4, FPR1, FRMD6, FRS3, FSD1, FXYD1,
FXYD2, FXYD5, FXYD7, FYCO1, FYN, FZD3, GABBR1, GAL3ST4, GALK1, GALR2, GAMT, GARRE1, GCAT, GCHFR, GDPD3, GDPD5, GFI1, GFOD2, GLS, GLS2, GNA11, GNG8, GNL1, GNRH1, GOLGA7B,
GPAT3, GPC2, GPR171, GPR68, GPRASP2, GPX3, GRIN3B, GRK5, GSE1, GSPT2, GSTM3, GSTO2, GTF2B, GTF2IRD1, GZMA, GZMK, H1-10, H1-2, H2AC4, H2AC8, H2AJ, H2BC5, H3C13, H3C14, H3C15,
H4C1, H4C11, H4C12, H4C13, H4C14, H4C15, H4C16, H4C2, H4C3, H4C4, H4C5, H4C6, H4C8, H4C9, HABP4, HAPLN4, HAX1, HCFC1R1, HCN3, HDAC3, HDDC3, HDHD3, HEMK1, HES5, HEXD,
HIP1R, HLA-DOA, HMGCL, HNRNPDL, HOOK2, HOXB7, HSD17B6, HSD17B8, HSF4, HSPA2, HTRA1, ICAM2, ICAM4, ICAM5, ICOS, ID2, ID3, IER5, IGF2BP2, IL11RA, IL16, IL18R1, IL18RAP, IL1A, IL24,
IL3RA, IMPDH1, INPP4B, IQGAP3, IRF1, IRF3, IRF6, ISYNA1, ITGA2B, ITGA3, ITGA5, ITGAM, ITGB1BP2, ITGB7, ITM2C, ITPKB, ITPR3, IZUMO4, JAG2, JAML, JARID2, JMJD7-PLA2G4B, JSRP1, JUP, KANK3,
KAT8, KCND1, KCNH3, KCNMB1, KCNN4, KCTD17, KCTD21, KHNYN, KIAA0040, KIAA0513, KIFC2, KIR2DL1, KIR2DL2, KIR2DL3, KIR2DL4, KIR2DL5A, KIR2DL5B, KIR2DP1, KIR2DS1, KIR2DS2, KIR2DS3, KIR2DS4, KIR2DS5, KIR3DL1, KIR3DL2,
KIR3DL3, KIR3DP1, KIR3DS1, KISS1R, KLF12, KLHDC1, KLHL22, KLRG1, KMT5C, KRI1, KRT72, L3MBTL3, LAMA5, LAMTOR4, LAPTM4B, LCAT, LGALS4, LIG1, LILRA1, LILRA2, LILRA3, LILRA4, LILRA6, LILRB1, LILRB2,
LILRB5, LLGL1, LMBR1L, LPCAT4, LPIN1, LRCH4, LRG1, LRIG1, LRP5, LRRC1, LRRC20, LRRC28, LRRC56, LTA4H, LTB4R, LTBP4, LTC4S, LTK, LY9, LYPD3, LZTR1, LZTS1, LZTS3, MAD2L2, MAGED1,
MAMDC4, MAMLD1, MAN2A2, MAN2C1, MAOA, MAP3K12, MAP3K6, MAP3K7CL, MAP4K1, MAP4K2, MAPK3, MAPK8IP3, MAPRE3, MARCKSL1, MAST4, MBD6, MBOAT7, MCEMP1, MCM7, MDC1, MECP2, MEIS3, MEIS3P1, MEIS3P2, MEP1A,
MESP1, METRN, METTL17, MEX3B, MFGE8, MGP, MIB2, MICA, MICAL1, MICB, MLLT11, MLLT6, MLPH, MMRN1, MORC4, MOSPD3, MPZ, MPZL1, MPZL2, MRGBP, MRI1, MRPL43, MRPL55, MRPS21, MST1,
MST1L, MT1X, MT2A, MT3, MTARC1, MTMR11, MTURN, MUC1, MUC20, MUTYH, MVB12A, MVD, MXD1, MXD3, MXRA7, MYADM, MYH10, MYH3, MYL6B, MYO1A, MYO1G, MYOM1, MYPOP, N4BP2L2, NAA10,
NABP1, NAPB, NCKAP1, NCR3, NDFIP2, NDRG2, NECTIN3, NEDD4, NEIL1, NELL2, NFE2, NFE2L3, NIPAL3, NKD2, NKTR, NLGN2, NLRP1, NLRP12, NLRP2, NLRP7, NMB, NME3, NME4, NMRK1, NOS3,
NOXA1, NPAS1, NPDC1, NPHP3, NR2F6, NRBP2, NRGN, NRM, NRSN2, NRTN, NSMCE1, NSMF, NSUN5, NSUN5P2, NT5C3B, NT5DC2, NT5M, NTN5, NTNG2, OCEL1, ODAD3, OLR1, OPLAH, ORMDL1, ORMDL3,
OTUD5, OVGP1, P2RX1, P3H1, P3H3, P4HA2, PACSIN1, PAFAH1B3, PAM, PAN2, PAPLN, PAQR4, PASK, PATJ, PAXX, PCED1A, PCGF2, PCNX2, PCOLCE, PCSK1N, PCSK5, PDE6H, PDLIM7, PDRG1, PDZD4,
PDZD7, PELO, PFKFB4, PFKM, PFKP, PFN2, PGAP3, PGGHG, PHF13, PHF19, PHLDB1, PHYKPL, PIAS3, PIDD1, PIEZO1, PILRB, PKN3, PLA2G4B, PLAAT3, PLAC8, PLCD1, PLCG1, PLEK2, PLEKHA4, PLEKHA5,
PLEKHA8, PLEKHA8P1, PLEKHB1, PLEKHF1, PLEKHG2, PLEKHG3, PLEKHG4, PLEKHH2, PLTP, PLXDC1, PLXNA3, PLXNB1, PMCH, PMCHL1, PMCHL2, PMEL, PNMA2, PNP, PNPLA7, PODXL2, POFUT2, POLD4, POMGNT2, POMT1, POU2F1,
POU4F1, PPFIA3, PPIL3, PPM1N, PPP1R12C, PPP1R13L, PPP1R16B, PPP1R35, PPP2R3B, PPP4R4, PRC1, PRDM8, PRG2, PRKAA1, PRKAB2, PROS1, PRP4K, PRPF3, PRR14, PRR7, PRRT2, PRRT3, PRXL2A, PSRC1, PSTPIP1,
PTGS1, PTH2, PTK2, PTOV1, PTPN7, PTTG1, PTTG2, PTTG3P, PWWP3A, QPCT, QTGAL, RAB11FIP1, RAB11FIP5, RAB24, RAB3IP, RABAC1, RAD9A, RADX, RALA, RALGPS1, RAP1GAP, RAPGEF3, RASAL1, RASGEF1A, RASSF7,
RBM33, RCOR2, RCOR3, RDH13, RDH5, REC8, RECK, REEP6, RELL2, REM2, REXO5, RGL2, RGS11, RGS16, RHBDD2, RHEBL1, RHOC, RHOT2, RIMS3, RING1, RIPK3, RNASE2, RNASE3, RNASE4, RNF144A,
RNF157, RNF216, RNF24, RNFT2, ROBO3, ROGDI, RPGRIP1, RPL37, RPL39L, RPS23, RPS6KA5, RRAS, RSRP1, RTN2, RUNDC3A, SAMD14, SAPCD2, SARM1, SCARF2, SCG3, SCMH1, SCNN1A, SCPEP1, SEC31B, SECISBP2,
SELENOM, SEMA4F, SEPTIN3, SEPTIN4, SEPTIN6, SERPINE2, SERPINI1, SERTAD1, SGCE, SGSM2, SGSM3, SH2D2A, SH2D3C, SH3BGRL2, SH3BP4, SHISA2, SIGIRR, SIRPB1, SIRPG, SIRT4, SIX5, SKAP1, SLC16A11, SLC17A7, SLC18A1,
SLC20A2, SLC22A17, SLC25A23, SLC25A34, SLC25A37, SLC25A39, SLC26A6, SLC27A1, SLC29A1, SLC29A2, SLC2A14, SLC2A3, SLC33A2, SLC37A4, SLC41A3, SLC43A1, SLC44A1, SLCO4C1, SMAD3, SMAP1, SMARCD3, SMPDL3B, SNAI3, SNHG11, SNRNP70,
SNRPN, SNURF, SNX20, SORT1, SOX12, SOX8, SP140, SP140L, SPARC, SPEG, SPG7, SPINK2, SPON1, SPRY1, SPSB1, SPSB2, SPSB3, SRRM2, SRRT, SSH3, ST6GALNAC6, STAG3, STARD10, STARD5, STAT4,
STING1, STMN3, STPG1, STRADA, STX16, STX1A, SUCNR1, SUGP2, SUSD3, SUSD4, SV2A, SYNE4, SYNGR1, SYNGR3, SYNM, SYP, SYT11, SYTL1, SYTL2, SYTL3, SZT2, TAF1C, TAF1D, TAFA1, TBC1D10C,
TBC1D20, TBCD, TBL1X, TBL1XR1, TBL1Y, TCEA2, TCEA3, TCEAL9, TCFL5, TEAD2, TECR, TELO2, TENT5C, TEPSIN, TGM2, THEM6, TJP3, TKFC, TLCD3B, TM7SF2, TMC4, TMCC2, TMEM106C, TMEM140, TMEM141,
TMEM145, TMEM14A, TMEM169, TMEM175, TMEM44, TMEM45B, TMEM50B, TMEM52B, TMEM59L, TMEM71, TMEM74B, TMEM9, TMEM94, TMOD4, TMUB1, TNFRSF1B, TNFRSF25, TNFSF4, TNK2, TNNT1, TOP3B, TP53I13, TPM2, TPST1, TPTEP2-CSNK1E,
TRABD, TRAF3IP3, TRIB2, TRIB3, TRIM46, TRIM69, TRIM7, TRIP10, TRNP1, TRPC1, TRPM4, TRPT1, TSEN54, TSHZ3, TSPAN32, TSPAN7, TSPAN9, TSPYL2, TTC13, TTC21A, TTC39C, TUBB3, TUBB4A, TUBG2, TUFT1,
TUT1, TUT4, TXLNB, TYK2, UBAC2, UBE2L3, UBE2L5, UBQLNL, UBTD1, UCKL1, ULBP1, ULBP2, ULBP3, ULK1, UNC45A, UPK1A, UPP1, VAMP1, VAMP5, VCL, VPS9D1, VWF, WASH2P, WASH3P, WASH4P,
WASH6P, WASHC1, WDCP, WDR27, WDR33, WDR54, WDR59, WDR6, WDR97, WFS1, WNT1, WNT10A, WNT10B, WRAP73, XPC, XPNPEP2, YAF2, YJEFN3, YPEL1, YPEL3, YPEL4, YTHDC1, ZAP70, ZBTB16, ZBTB21,
ZBTB48, ZBTB5, ZDHHC11, ZDHHC11B, ZDHHC19, ZFAND2B, ZFP2, ZFP90, ZGPAT, ZMIZ2, ZMYND10, ZMYND15, ZMYND19, ZNF213, ZNF219, ZNF250, ZNF365, ZNF518B, ZNF526, ZNF541, ZNF580, ZNF607, ZNF692, ZNF746, ZNF76,
ZNF775, ZNF821, ZNF827, ZP3, ZSCAN18

Gene set: Genes Up-Regulated In Genes Changed In HDACi 106 Treated Vs Untreated Friedreich Ataxia Carrier Blood Cells GSE30933
Study: GSE30933
